Gene list: Levobupivacaine (hydrochloride)_SW1417
Species: Homo sapiens
Database: Harmonizome dataset Tahoe Therapeutics Tahoe 100M Perturbation Atlas
Description: Levobupivacaine (hydrochloride) perturbation in SW1417 cell line (Tahoe Therapeutics)
Set type: drug perturbation
Association: gene-drug perturbation associations by differential expression of gene following drug perturbation
Measurement: gene expression by RNA-seq

Increased expression (100):
- PPP1R15A (protein phosphatase 1 regulatory subunit 15A)
- DSPP (dentin sialophosphoprotein)
- FTH1 (ferritin heavy chain 1)
- EEF2 (eukaryotic translation elongation factor 2)
- SEMA3B (semaphorin 3B)
- HNRNPA2B1 (heterogeneous nuclear ribonucleoprotein A2/B1)
- PRRC2C (proline rich coiled-coil 2C)
- TMF1 (TATA element modulatory factor 1)
- FLNA (filamin A)
- PLEC (plectin)
- ITCH (itchy E3 ubiquitin protein ligase)
- KMT2C (lysine methyltransferase 2C)
- SRP54 (signal recognition particle 54)
- HSP90AB1 (heat shock protein 90 alpha family class B member 1)
- RACK1 (receptor for activated C kinase 1)
- SET (SET nuclear proto-oncogene)
- TPM3 (tropomyosin 3)
- NACA (nascent polypeptide associated complex subunit alpha)
- RPL26 (ribosomal protein L26)
- KIF5B (kinesin family member 5B)
- DNAJC5 (DnaJ heat shock protein family (Hsp40) member C5)
- RPL3 (ribosomal protein L3)
- MYH9 (myosin heavy chain 9)
- AKAP12 (A-kinase anchoring protein 12)
- CLIP2 (CAP-Gly domain containing linker protein 2)
- LMO7 (LIM domain 7)
- SSBP3 (single stranded DNA binding protein 3)
- HNRNPA1 (heterogeneous nuclear ribonucleoprotein A1)
- MACF1 (microtubule actin crosslinking factor 1)
- GOLGA4 (golgin A4)
- UBR5 (ubiquitin protein ligase E3 component n-recognin 5)
- RPL23 (ribosomal protein L23)
- CTNNA1 (catenin alpha 1)
- HDLBP (high density lipoprotein binding protein)
- SRPK2 (SRSF protein kinase 2)
- IGF2BP2 (insulin like growth factor 2 mRNA binding protein 2)
- PSME4 (proteasome activator subunit 4)
- AKAP13 (A-kinase anchoring protein 13)
- IFRD1 (interferon related developmental regulator 1)
- SPAG9 (sperm associated antigen 9)
- TRPC4AP (transient receptor potential cation channel subfamily C member 4 associated protein)
- ARHGEF12 (Rho guanine nucleotide exchange factor 12)
- PELI2 (pellino E3 ubiquitin protein ligase family member 2)
- CALR (calreticulin)
- MATR3 (matrin 3)
- SF3B1 (splicing factor 3b subunit 1)
- MGAT5 (alpha-1,6-mannosylglycoprotein 6-beta-N-acetylglucosaminyltransferase)
- RSRC2 (arginine and serine rich coiled-coil 2)
- TOP1 (DNA topoisomerase I)
- HMGB2 (high mobility group box 2)
- FGD4 (FYVE, RhoGEF and PH domain containing 4)
- MARCHF6 (membrane associated ring-CH-type finger 6)
- HOXB3 (homeobox B3)
- TPT1 (tumor protein, translationally-controlled 1)
- CTBP2 (C-terminal binding protein 2)
- PCBP3 (poly(rC) binding protein 3)
- NPM1 (nucleophosmin 1)
- RCOR1 (REST corepressor 1)
- MPRIP (myosin phosphatase Rho interacting protein)
- NCKAP1 (NCK associated protein 1)
- KIAA1671 (KIAA1671)
- TMED2 (transmembrane p24 trafficking protein 2)
- ANKRD11 (ankyrin repeat domain 11)
- CSNK1A1 (casein kinase 1 alpha 1)
- SPTAN1 (spectrin alpha, non-erythrocytic 1)
- EIF3A (eukaryotic translation initiation factor 3 subunit A)
- ZFAND3 (zinc finger AN1-type containing 3)
- MEF2A (myocyte enhancer factor 2A)
- EIF1 (eukaryotic translation initiation factor 1)
- PCBP2 (poly(rC) binding protein 2)
- SHB (SH2 domain containing adaptor protein B)
- HM13 (histocompatibility minor 13)
- UNC13A (unc-13 homolog A)
- FAM168B (family with sequence similarity 168 member B)
- EIF4B (eukaryotic translation initiation factor 4B)
- RPL13A (ribosomal protein L13a)
- RAB18 (RAB18, member RAS oncogene family)
- SENP6 (SUMO specific peptidase 6)
- AFDN (afadin, adherens junction formation factor)
- PPP1CB (protein phosphatase 1 catalytic subunit beta)
- SLK (STE20 like kinase)
- APLP2 (amyloid beta precursor like protein 2)
- PRPF38B (pre-mRNA processing factor 38B)
- HYOU1 (hypoxia up-regulated 1)
- KMT2E (lysine methyltransferase 2E (inactive))
- VGLL4 (vestigial like family member 4)
- VEGFA (vascular endothelial growth factor A)
- PSMA7 (proteasome 20S subunit alpha 7)
- EEF1G (eukaryotic translation elongation factor 1 gamma)
- SCFD1 (sec1 family domain containing 1)
- TIMP2 (TIMP metallopeptidase inhibitor 2)
- ITGB1 (integrin subunit beta 1)
- HNRNPH1 (heterogeneous nuclear ribonucleoprotein H1)
- MYO6 (myosin VI)
- RSL1D1 (ribosomal L1 domain containing 1)
- MRTFA (myocardin related transcription factor A)
- GRK5 (G protein-coupled receptor kinase 5)
- TTC3 (tetratricopeptide repeat domain 3)
- PDZD8 (PDZ domain containing 8)
- RPL7A (ribosomal protein L7a)

Decreased expression (100):
- GAPDH (glyceraldehyde-3-phosphate dehydrogenase)
- IMMP2L (inner mitochondrial membrane peptidase subunit 2)
- FTL (ferritin light chain)
- EGR1 (early growth response 1)
- YWHAZ (tyrosine 3-monooxygenase/tryptophan 5-monooxygenase activation protein zeta)
- ANXA2 (annexin A2)
- MAML2 (mastermind like transcriptional coactivator 2)
- MYOF (myoferlin)
- STAT1 (signal transducer and activator of transcription 1)
- EHBP1 (EH domain binding protein 1)
- TMSB10 (thymosin beta 10)
- SNX9 (sorting nexin 9)
- SDK1 (sidekick cell adhesion molecule 1)
- NFAT5 (nuclear factor of activated T cells 5)
- EZR (ezrin)
- SERINC5 (serine incorporator 5)
- PCLO (piccolo presynaptic cytomatrix protein)
- H1-0 (H1.0 linker histone)
- CTNNB1 (catenin beta 1)
- MACC1 (MET transcriptional regulator MACC1)
- PKP4 (plakophilin 4)
- GPRC5A (G protein-coupled receptor class C group 5 member A)
- EXOC4 (exocyst complex component 4)
- ECT2 (epithelial cell transforming 2)
- TMEM123 (transmembrane protein 123)
- PRELID2 (PRELI domain containing 2)
- TOP2A (DNA topoisomerase II alpha)
- CDC42BPA (CDC42 binding protein kinase alpha)
- FAM3C (FAM3 metabolism regulating signaling molecule C)
- PABPC1 (poly(A) binding protein cytoplasmic 1)
- IER3 (immediate early response 3)
- CD2AP (CD2 associated protein)
- AGAP1 (ArfGAP with GTPase domain, ankyrin repeat and PH domain 1)
- CD46 (CD46 molecule)
- APBB2 (amyloid beta precursor protein binding family B member 2)
- SMYD3 (SET and MYND domain containing 3)
- NCEH1 (neutral cholesterol ester hydrolase 1)
- ADNP (activity dependent neuroprotector homeobox)
- WWOX (WW domain containing oxidoreductase)
- FOSL1 (FOS like 1, AP-1 transcription factor subunit)
- TBC1D5 (TBC1 domain family member 5)
- LDHA (lactate dehydrogenase A)
- NHSL1 (NHS like 1)
- RTN4 (reticulon 4)
- IFI6 (interferon alpha inducible protein 6)
- RUNX1 (RUNX family transcription factor 1)
- JMJD1C (jumonji domain containing 1C)
- IFITM1 (interferon induced transmembrane protein 1)
- GARS1 (glycyl-tRNA synthetase 1)
- FRMD5 (FERM domain containing 5)
- S100A10 (S100 calcium binding protein A10)
- KDM7A (lysine demethylase 7A)
- PTMA (prothymosin alpha)
- TRIM56 (tripartite motif containing 56)
- FHIT (fragile histidine triad diadenosine triphosphatase)
- PLSCR1 (phospholipid scramblase 1)
- DIAPH2 (diaphanous related formin 2)
- CDCP1 (CUB domain containing protein 1)
- RNF213 (ring finger protein 213)
- CTDSPL (CTD small phosphatase like)
- KDM3A (lysine demethylase 3A)
- EIF2AK2 (eukaryotic translation initiation factor 2 alpha kinase 2)
- EIF4G2 (eukaryotic translation initiation factor 4 gamma 2)
- RPL8 (ribosomal protein L8)
- ROCK2 (Rho associated coiled-coil containing protein kinase 2)
- CEMIP (cell migration inducing hyaluronidase 1)
- AZIN1 (antizyme inhibitor 1)
- ASPM (assembly factor for spindle microtubules)
- FAT1 (FAT atypical cadherin 1)
- RPS11 (ribosomal protein S11)
- CCND1 (cyclin D1)
- TXNIP (thioredoxin interacting protein)
- YWHAB (tyrosine 3-monooxygenase/tryptophan 5-monooxygenase activation protein beta)
- NR6A1 (nuclear receptor subfamily 6 group A member 1)
- TPX2 (TPX2 microtubule nucleation factor)
- S100A11 (S100 calcium binding protein A11)
- CLDN4 (claudin 4)
- ERO1A (endoplasmic reticulum oxidoreductase 1 alpha)
- SQSTM1 (sequestosome 1)
- NUCKS1 (nuclear casein kinase and cyclin dependent kinase substrate 1)
- PARP14 (poly(ADP-ribose) polymerase family member 14)
- SLC12A2 (solute carrier family 12 member 2)
- FNIP1 (folliculin interacting protein 1)
- DCBLD2 (discoidin, CUB and LCCL domain containing 2)
- ATP1A4 (ATPase Na+/K+ transporting subunit alpha 4)
- ASAP1 (ArfGAP with SH3 domain, ankyrin repeat and PH domain 1)
- VPS13B (vacuolar protein sorting 13 homolog B)
- ZBTB20 (zinc finger and BTB domain containing 20)
- HP1BP3 (heterochromatin protein 1 binding protein 3)
- CUX1 (cut like homeobox 1)
- SYNE2 (spectrin repeat containing nuclear envelope protein 2)
- TSC22D2 (TSC22 domain family member 2)
- IFIH1 (interferon induced with helicase C domain 1)
- HDAC9 (histone deacetylase 9)
- MYL12B (myosin light chain 12B)
- GPSM2 (G protein signaling modulator 2)
- EDN1 (endothelin 1)
- MAP3K2 (mitogen-activated protein kinase kinase kinase 2)
- DNTTIP1 (deoxynucleotidyltransferase terminal interacting protein 1)
- NCOA7 (nuclear receptor coactivator 7)
